# LJP006 MDAMB231 3H-PD-0325901-0.04

Organism: Homo sapiens
Source: Enrichr library LINCS L1000 Chem Pert
Set type: genes differentially expressed after treatment with a drug or compound
Resource: https://clue.io/

Up-regulated or higher (32):
ACTA1 ADIRF AKR1C3 CDKN1B CHRDL1 CKM COQ8A COX7A1 CXCL5 DDX3Y EIF1AY ENPP2 FHL1 GATA6 HSPB7 IFI27 KDM5D KLHL41 MKNK2 MXI1 MYBPC1 MYL2 PAK1 PLPP1 RCAN2
RPS4Y1 SLN SPINK1 SULF1 TPM1 TTN VAV3

Down-regulated or lower (40):
SOX9 IER3 SORL1 PHLDA1 SPP1 GAL SCGB2A2 SAT1 PEX11A RGCC ITPRID2 STX1A TACSTD2 HMGA2 ID4 ZFP36L1 GCH1 IGF2BP3 ADRB2 PROM1 SPRY4 SPRY1 FOSL1 PRG2 EIF5A
AREG PFKFB3 TBX2 EREG KRT5 TCN1 MAP7 PEG10 DUSP6 PLAT MYC SSBP2 CCN2 CD164 DUSP4
